LIMK2 knockdown 96h MCF7
Homo sapiens, Enrichr library L1000 Kinase and GPCR Perturbations

Set type: genes differentially expressed after knockdown, knockout, mutation or overexpression of the named gene
Resource: https://clue.io/

Up-regulated or higher (300):
AAGAB, ABCD2, ABTB2, ACOX3, ACTL7A, ADAM2, ADAM3A, ADAMTS20, ADCY10, ADGRB3, ADORA1, AGFG2, AMBRA1, AMOT, ANGPTL7, ANKS1B, AP3S2, APEX1, APPL1, ARFGAP3, ARSJ, ATF2, ATF7, ATP2B1, ATRNL1,
ATXN3L, BANF1, BCAT2, BLTP3B, BTC, BTF3, C1orf21, CA5BP1, CAMKK2, CAPN10, CAPN11, CAPN6, CASZ1, CATSPERG, CCDC82, CCIN, CCN6, CD24, CDC14A, CERNA1, CHMP4A, CHRNA6, CHRNB4, CLIC2, CLOCK,
CMKLR2, CNNM2, COL14A1, COX16, CRX, CTAGE1, CTDSPL, CYLC2, DAB1, DCAF15, DDO, DIS3, DKFZP434C153, DMPK, DMRT1, DNAJC8, DYM, DZIP1, EIF4E2, ENTREP2, EPHA3, ESS2, FAM13C, FAM204A, FBXO11,
FBXO4, FEM1B, FGF22, FLJ11292, FLJ20712, FLJ21369, GABRR1, GAK, GIPR, GK2, GLRA1, GNGT1, GNRH1, GPR135, GPR173, GRM5, GRM6, GSG1, GUCY2F, H1-5, H2AC16, H3C1, H3C12, H3C7, H4C1,
H4C7, HESX1, HEXA-AS1, HLA-DRB4, HNRNPA1, HNRNPA2B1, HNRNPA3P1, HNRNPC, HR44, HTR1A, HTR2A, IFNA14, IL12B, IL17B, IL33R, IL36R, IMPG1, INSL6, IRF2BP1, ITSN2, KALRN, KCNJ9, KDM2A, KIR3DL1, KLHL18,
KLHL35, KRT37, KRT38, KRT85, KRTAP4-7, LAD1, LCOR, LDHAL6B, LHCGR, LINC00588, LINC00837, LINC01711, LLPH, LOC100505960, LPAL2, LRTM1, MAGEB3, MAGOH2P, MCF2, MCF2L2, MFAP1, MS4A2, MT1X, MTF1, MTNR1B,
MTUS2, NACA4P, NAG18, NCALD, NDUFAF5, NEUROD4, NFYC, NME1, NME8, NOX3, NPPC, NPVF, NPY6RP, NR5A1, NRDE2, NUDT7, NXT2, OBP2A, OPRD1, OPRM1, OPRPN, OR10J1, OR11A1, OR2S2, OR3A1,
OR7A17, OR7C1, OTUD4, PCDH11X, PCIF1, PDC, PDE12, PDE6H, PGK2, PHACTR4, PHF14, PI4KB, PIAS1, PIGA, PIWIL2, PKDREJ, PKM, PLA2R1, PLSCR2, PLXNB3, PNLIPRP2, PPIAL4A, PPIP5K1, PPM1B, PPP4R4,
PRDM11, PRKACG, PRO2012, PRO2964, PRPF38B, PRPS1L1, PRX, PTGER1, PTMA, PTPN9, PTPRJ, RAB11A, RAB40A, RAB7A, RABL3, RAG2, RCVRN, REL, RFPL3S, RIMS2, RMND5A, RNF32, RNF4, RP2, RPA4,
RPL29, RPL35, RPL4, RPL7, RPS2P45, RPS3A, RPS7, RPS8, S100G, SCAF8, SCN11A, SCN2B, SCTR, SDF2, SEC24D, SETDB1, SH2D3C, SHCBP1L, SHISAL1, SLC35E1, SLC49A3, SLC6A20, SLC6A5, SMCP, SMG5,
SMIM2, SMR3A, SOX30, SOX5, SPTBN2, SPTBN4, SSTR2, STAMBPL1, STRN4, SUGP1, SYMPK, TAAR2, TACR2, TAS2R3, TDG, TEX14, THRB, TIGD6, TMEM127, TMEM39A, TNFSF11, TREX2, TRIM17, TRPC3, TRPC5,
TSBP1, TSPAN2, UBAP1, UBE3A, UBL5, UNC5C, UPF1, USP12, USP14, USP29, USP46, WIZ, XDH, ZBP1, ZBTB35, ZC3H7B, ZFR2, ZNF136, ZNF143, ZNF225, ZNF304, ZNF324, ZNF335, ZNF44, ZNF674

Down-regulated or lower (300):
NEUROD6 SNX6 ADAMTSL4 CRYBG2 NOS1 ACBD4 CORT FLT4 TAAR5 POLR3D PCBD1 PRDM9 OTUD7B WRAP73 NR6A1 ADAM20 B4GALT7 PKD1L1-AS1 KCNJ14 GAST DERA SLC35A5 ZNF135 NCR1 KCNE2
ALX3 RAN DELEC1 CLDN14 RPL18 SDHB MADCAM1 KLF17P1 COX10 TEX261 ADCK2 TSNAXIP1 CFAP70 CNGB3 SLC25A3 MCF2L-AS1 CDC5L COX6A1 TRMT9B BPHL DCLK2 KCNC3 ACTB LOC100508797 LOC79999
EFCAB11 KRT83 KCNA10 MGAT5 LRP2BP IGHG1 CCDC57 TCL6 HLA-DOA CNGB1 S100A5 IMPG2 FBXW10B ARPC1B RRP1B ERN2 SSX7 DLGAP2 SH3BGRL3 ADRB3 RPS14 OXT NGB PEAK1 CFAP410
ACTR5 PCDHGB5 TLR8 SLC16A8 GPX4 RUNX2 GSTZ1 HOXC8 OR1E1 GLP1R GPR176 IBA57 RPS25 HAP1 ALKBH4 CEP131 HAB1 SPAG8 ANTXR1 DENND6B OR2H1 GPR50 KCNJ5 TEX13A ANKRD36BP2
MASP1 SSX3 GPR4 GJA8 HTR6 DTX2P1-UPK3BP1-PMS2P11 AGAP2 GSTK1 CNDP2 HCRT PFKFB4 MTIF2 HOXB3 MRE11 RAPGEF1 KRT8P12 ATP5PD RPS6 GABARAPL3 PCDHGA1 KCNA4 ADCYAP1R1 PRKAA2 ANP32CP PDE1B
PPARA PPIA TRIP11 FAM182B CTSZ PCDHA2 TFAP4 JAK3 LMAN1L OR10H2 SLC4A5 UBAC1 BMP8B C22orf46P RGS6 SNTB2 VN1R1 APC2 CHRNE SLC5A2 KSR1 L3MBTL1 ERP29 CACNA1I FOXK2
KCNQ3 KRT8 MPL C14ORF56 MAPK11 CCZ1 DUS4L MTHFR PMS2P2 SLC2A11 HRH3 DOC2A NCR2 SH3PXD2A CFAP46 SNW1 UCN LOC100507284 KCNH1 ATP8B3 IFT38 GJA4 KYAT1 CELSR3 ZIC4
CEP250 OSGEPL1 BTRC KRT3 SLC7A10 PSPN HTR1F DCAF13 ADAMTS7 OR7E19P CLDN9 PCDHA3 OTOF KMT2D GOLGA6A KLHL1 HCRTR1 NIT1 SLC24A1 TRAPPC9 TCP10L3 PUF60 TRO TUBA8 SLC5A7
USP22 RPL12 AKAP3 C13ORF41 GUCA1A PROP1 CXCR6 LOC100130331 TBCD SAMD14 INVS SLC52A1 IFT27 MTMR10 SLC34A1 DNPH1 RAD51D PREX2 GLRA2 SLC30A5 MEN1 ERC2-IT1 IQCK PIGO PCDHB1
TAS2R9 POLR2J4 LOC644450 KRT18 DOCK5 TBX6 NAA35 TMC7 CACNG5 SLC39A9 RHO CDH20 SLC22A7 FAM153A PKLR ZMYM6 LOC441601 IRS4 MAPK9 ATAD5 HYDIN FLT1 LIM2 ELP1 EFR3B
IFT54 SIRT5 TBX5 C11orf16 PLAAT2 SLC9A7 SSBP1 ZFP64 DNAH9 LPAR2 FUT7 MAGEC2 SIRT3 NUDT18 ESRRA ZNF154 EIF3F PCBP3 RBM19 DVL2 OR12D2 MTMR8 KRT36 PDX1 SMAD9
PCDHGA11 CCDC30 AMHR2 SLC66A3 EIF3E BTN2A3P MUC8 GSN-AS1 BCL2 MTNR1A MRPS18B IPPK SCAND2P LOXL2 TBX19 CYP2U1 HLCS BARX2 KIF26B PPP1R26 CROCCP3 TAS2R14 HTR1D LOC220077 NOL8
